# LJP008 PC3 24H-ABT-737-10

Organism: Homo sapiens
Source: Enrichr library LINCS L1000 Chem Pert
Set type: genes differentially expressed after treatment with a drug or compound
Resource: https://clue.io/

Up-regulated or higher (128):
- EPRS1 (glutamyl-prolyl-tRNA synthetase 1)
- PRDX4 (peroxiredoxin 4)
- XPOT (exportin for tRNA)
- CHAC1 (ChaC glutathione specific gamma-glutamylcyclotransferase 1)
- RCN1 (reticulocalbin 1)
- SLC1A5 (solute carrier family 1 member 5)
- HERPUD1 (homocysteine inducible ER protein with ubiquitin like domain 1)
- PCK2 (phosphoenolpyruvate carboxykinase 2, mitochondrial)
- DES (desmin)
- ASNS (asparagine synthetase (glutamine-hydrolyzing))
- SDF2L1 (stromal cell derived factor 2 like 1)
- ARHGEF2 (Rho/Rac guanine nucleotide exchange factor 2)
- PDIA5 (protein disulfide isomerase family A member 5)
- ASS1 (argininosuccinate synthase 1)
- TMEM176B (transmembrane protein 176B)
- FZD2 (frizzled class receptor 2)
- NUPR1 (nuclear protein 1, transcriptional regulator)
- UGDH (UDP-glucose 6-dehydrogenase)
- CDC42EP3 (CDC42 effector protein 3)
- CEACAM6 (CEA cell adhesion molecule 6)
- HTATIP2 (HIV-1 Tat interactive protein 2)
- ACTG2 (actin gamma 2, smooth muscle)
- SLC7A5 (solute carrier family 7 member 5)
- SARS1 (seryl-tRNA synthetase 1)
- CREB3L2 (cAMP responsive element binding protein 3 like 2)
- HSPA5 (heat shock protein family A (Hsp70) member 5)
- SPINK4 (serine peptidase inhibitor Kazal type 4)
- CEACAM5 (CEA cell adhesion molecule 5)
- GRWD1 (glutamate rich WD repeat containing 1)
- HYOU1 (hypoxia up-regulated 1)
- RRBP1 (ribosome binding protein 1)
- EIF2AK3 (eukaryotic translation initiation factor 2 alpha kinase 3)
- MAPKAPK5 (MAPK activated protein kinase 5)
- L1CAM (L1 cell adhesion molecule)
- NNMT (nicotinamide N-methyltransferase)
- NEFH (neurofilament heavy chain)
- SERP1 (stress associated endoplasmic reticulum protein 1)
- CREB3L1 (cAMP responsive element binding protein 3 like 1)
- ATP2A2 (ATPase sarcoplasmic/endoplasmic reticulum Ca2+ transporting 2)
- PYCR1 (pyrroline-5-carboxylate reductase 1)
- NEFM (neurofilament medium chain)
- AARS1 (alanyl-tRNA synthetase 1)
- LDLR (low density lipoprotein receptor)
- CCPG1 (cell cycle progression 1)
- ITIH5 (inter-alpha-trypsin inhibitor heavy chain 5)
- WIPI1 (WD repeat domain, phosphoinositide interacting 1)
- PRUNE2 (prune homolog 2 with BCH domain)
- FADS1 (fatty acid desaturase 1)
- XBP1 (X-box binding protein 1)
- S100P (S100 calcium binding protein P)
- SEC24D (SEC24 homolog D, COPII component)
- MSMO1 (methylsterol monooxygenase 1)
- TSPYL2 (TSPY like 2)
- SLC39A14 (solute carrier family 39 member 14)
- YARS1 (tyrosyl-tRNA synthetase 1)
- SLC7A1 (solute carrier family 7 member 1)
- CAPN6 (calpain 6)
- PAPSS2 (3'-phosphoadenosine 5'-phosphosulfate synthase 2)
- PSAT1 (phosphoserine aminotransferase 1)
- MTHFD2 (methylenetetrahydrofolate dehydrogenase (NADP+ dependent) 2, methenyltetrahydrofolate cyclohydrolase)
- DDIT3 (DNA damage inducible transcript 3)
- RABAC1 (Rab acceptor 1)
- CHGB (chromogranin B)
- GFPT1 (glutamine--fructose-6-phosphate transaminase 1)
- INSIG1 (insulin induced gene 1)
- TARS1 (threonyl-tRNA synthetase 1)
- ISL1 (ISL LIM homeobox 1)
- OLFM4 (olfactomedin 4)
- STC2 (stanniocalcin 2)
- ANK2 (ankyrin 2)
- MARS1 (methionyl-tRNA synthetase 1)
- HMGCS1 (3-hydroxy-3-methylglutaryl-CoA synthase 1)
- CKAP4 (cytoskeleton associated protein 4)
- BZW2 (basic leucine zipper and W2 domains 2)
- LGR4 (leucine rich repeat containing G protein-coupled receptor 4)
- TIMP3 (TIMP metallopeptidase inhibitor 3)
- RPN1 (ribophorin I)
- PDLIM5 (PDZ and LIM domain 5)
- ECM1 (extracellular matrix protein 1)
- MUC4 (mucin 4, cell surface associated)
- DNAJB9 (DnaJ heat shock protein family (Hsp40) member B9)
- CRISPLD2 (cysteine rich secretory protein LCCL domain containing 2)
- FKBP11 (FKBP prolyl isomerase 11)
- CBS (cystathionine beta-synthase)
- HSPA13 (heat shock protein family A (Hsp70) member 13)
- DNAJC6 (DnaJ heat shock protein family (Hsp40) member C6)
- BASP1 (brain abundant membrane attached signal protein 1)
- WARS1 (tryptophanyl-tRNA synthetase 1)
- MUC2 (mucin 2, oligomeric mucus/gel-forming)
- FKBP14 (FKBP prolyl isomerase 14)
- GARS1 (glycyl-tRNA synthetase 1)
- ATF4 (activating transcription factor 4)
- CTH (cystathionine gamma-lyase)
- PLPP3 (phospholipid phosphatase 3)
- TMEM41B (transmembrane protein 41B)
- SHMT2 (serine hydroxymethyltransferase 2)
- HSD17B11 (hydroxysteroid 17-beta dehydrogenase 11)
- CALU (calumenin)
- CYB561 (cytochrome b561)
- TGM2 (transglutaminase 2)
- KCNK1 (potassium two pore domain channel subfamily K member 1)
- AOC1 (amine oxidase copper containing 1)
- GUSBP3 (GUSB pseudogene 3)
- NUCB2 (nucleobindin 2)
- SERPINB1 (serpin family B member 1)
- WFDC1 (WAP four-disulfide core domain 1)
- UAP1 (UDP-N-acetylglucosamine pyrophosphorylase 1)
- CARS1 (cysteinyl-tRNA synthetase 1)
- PHGDH (phosphoglycerate dehydrogenase)
- SLC39A4 (solute carrier family 39 member 4)
- SCD (stearoyl-CoA desaturase)
- NANS (N-acetylneuraminate synthase)
- BCAT1 (branched chain amino acid transaminase 1)
- SLC35B1 (solute carrier family 35 member B1)
- KDELR2 (KDEL endoplasmic reticulum protein retention receptor 2)
- EIF4EBP1 (eukaryotic translation initiation factor 4E binding protein 1)
- HSP90B1 (heat shock protein 90 beta family member 1)
- PCP4 (Purkinje cell protein 4)
- NFIL3 (nuclear factor, interleukin 3 regulated)
- EDEM1 (ER degradation enhancing alpha-mannosidase like protein 1)
- DDIT4 (DNA damage inducible transcript 4)
- CAVIN3 (caveolae associated protein 3)
- MFAP5 (microfibril associated protein 5)
- PENK (proenkephalin)
- CLIC4 (CLIC family member 4)
- ADGRG2 (adhesion G protein-coupled receptor G2)
- AOPEP (aminopeptidase O (putative))
- KDELR3 (KDEL endoplasmic reticulum protein retention receptor 3)

Down-regulated or lower (61):
- ALDOA (aldolase, fructose-bisphosphate A)
- ANK3 (ankyrin 3)
- APOBEC3B (apolipoprotein B mRNA editing enzyme catalytic subunit 3B)
- C1orf115 (chromosome 1 open reading frame 115)
- CA12 (carbonic anhydrase 12)
- CAMK2N1 (calcium/calmodulin dependent protein kinase II inhibitor 1)
- CBX1 (chromobox 1)
- CD36 (CD36 molecule (CD36 blood group))
- CDC42 (cell division cycle 42)
- CDK1 (cyclin dependent kinase 1)
- CETN3 (centrin 3)
- CLEC2B (C-type lectin domain family 2 member B)
- COPS7A (COP9 signalosome subunit 7A)
- CX3CR1 (C-X3-C motif chemokine receptor 1)
- DBI (diazepam binding inhibitor, acyl-CoA binding protein)
- DDX3Y (DEAD-box helicase 3 Y-linked)
- DEFB1 (defensin beta 1)
- DPYSL3 (dihydropyrimidinase like 3)
- DST (dystonin)
- EIF5A (eukaryotic translation initiation factor 5A)
- ENC1 (ectodermal-neural cortex 1)
- EPCAM (epithelial cell adhesion molecule)
- FNBP1 (formin binding protein 1)
- GAL (galanin and GMAP prepropeptide)
- GINS2 (GINS complex subunit 2)
- H2AX (H2A.X variant histone)
- H4C3 (H4 clustered histone 3)
- HSD17B2 (hydroxysteroid 17-beta dehydrogenase 2)
- HSP90AA1 (heat shock protein 90 alpha family class A member 1)
- HSPA8 (heat shock protein family A (Hsp70) member 8)
- HSPD1 (heat shock protein family D (Hsp60) member 1)
- IL13RA2 (interleukin 13 receptor subunit alpha 2)
- KIF20A (kinesin family member 20A)
- KRT23 (keratin 23)
- LAPTM4B (lysosomal protein transmembrane 4 beta)
- LHX2 (LIM homeobox 2)
- LMNB1 (lamin B1)
- LPL (lipoprotein lipase)
- MAP7 (microtubule associated protein 7)
- MEF2C (myocyte enhancer factor 2C)
- MELK (maternal embryonic leucine zipper kinase)
- MLLT11 (MLLT11 transcription factor 7 cofactor)
- MPHOSPH6 (M-phase phosphoprotein 6)
- NQO1 (NAD(P)H quinone dehydrogenase 1)
- PDP1 (pyruvate dehydrogenase phosphatase catalytic subunit 1)
- PKIA (cAMP-dependent protein kinase inhibitor alpha)
- RFC2 (replication factor C subunit 2)
- RPS4Y1 (ribosomal protein S4 Y-linked 1)
- S100A2 (S100 calcium binding protein A2)
- SELENOP (selenoprotein P)
- SNX10 (sorting nexin 10)
- STMN1 (stathmin 1)
- TACSTD2 (tumor associated calcium signal transducer 2)
- TCF4 (transcription factor 4)
- TGFB1 (transforming growth factor beta 1)
- THBS2 (thrombospondin 2)
- TMT1A (thiol methyltransferase 1A)
- TOP2A (DNA topoisomerase II alpha)
- TPSAB1 (tryptase alpha/beta 1)
- VGLL4 (vestigial like family member 4)
- YBX3 (Y-box binding protein 3)
